Silenced gene: ZNF780A
Species: Homo sapiens
Database: CM4AI KOLF21J CRISPRi Gene Perturbation Atlas, Harmonizome

Up-regulated genes (252):
CD48, ERVFRD-1, ADTRP, FAM43B, TIGIT, VHLL, PRSS37, HMX3, NKD2, ACKR2, OCIAD2, SLCO1C1, PTAFR, NRL, EPGN, MAP6D1, SLC49A3, MEN1, PTPRH, FAM228A, HNF1B, TBC1D12, KCNJ15, SNX20, SPACA9,
TMEM126A, TEX19, SMIM23, GUCY1A1, IL17RC, POU3F2, ESRP1, ABCC11, NTRK2, OR1L8, DGCR6, SP7, PTH, MEI1, UBE4A, CCDC92B, PDS5B, RBIS, WHR1, HIP1, TRADD, CLTA, OR13A1, NPTX2, SULT2A1,
CD177, CASQ2, HPSE, GH1, B4GALNT2, RHOXF2, CCDC38, MAP6, ARR3, SPIB, CAPS, FCRL5, MPV17L, CHTF8, CEACAM20, OOSP1, IMPG1, FGF17, WFDC8, AIG1, RPS6KB1, MAS1, CEACAM21, PRB4, GLUL,
SMTN, ASGR2, DEFB134, TMEM217, ADGB, PDCD7, FETUB, NPIPB8, PRKD1, YLPM1, SH3TC1, OTUD6A, SERPINB9, IMPG2, FAM3D, SPINK4, TMEM248, GPR55, ZC2HC1B, ADGRB3, CCDC78, PMP2, KRT86, PLAAT2, AGR2,
STPG3, ABHD15, SPIN3, SHOX, LDHC, ASB9, ABCD2, CRYBB2, IDO2, SH2D6, LGR5, IL31RA, LYVE1, MFAP5, OR6M1, OSTC, ZCCHC12, ELF4, OR10H5, ZAR1, PPP1CB, ITGAD, TIMD4, C16orf78, ARHGAP15,
NUGGC, VAX2, LAMB4, MAGEA9B, ACER1, KCNT2, PIEZO1, IL12RB1, CHRNB3, TAF4, ENHO, CRTAM, ACKR1, SLC24A4, GZMA, ZBTB16, PCDHB8, PXT1, CYSLTR1, BRD2, IL17REL, CTDSP2, ZNF761, AADACL3, ACOT1,
SELPLG, CCL2, EZHIP, CRCP, CELF6, RTN4RL1, DMP1, OPN1SW, EPHB3, GJC2, BOLL, GJA4, LAIR1, TBC1D10C, RGS17, ADH1A, ARMCX5-GPRASP2, NLRP3, LCN9, C7orf57, PKDREJ, SLC33A1, ZMAT5, PDK4, CREB3L4,
SLC48A1, SLX1B, GPR20, SLK, PCDHGB4, DCST1, NXPE1, NIM1K, CAPN3, PCDHGC5, SMIM31, HLA-G, PLA2G2A, OR11A1, AGTR1, GPR146, SEC23B, OASL, RAI14, BHLHA9, LY6G5B, WFDC10A, UBA7, YARS1, TMC3,
SCT, ITGB3, UBAP2L, RAX2, WNT7B, HTR4, SLC8B1, FGL1, CSAG3, NFAM1, GDF6, ADAMTSL2, PGM5, PRG3, PPWD1, CYS1, ARRDC2, MAGEA12, FAM156B, MUC6, SFXN4, HSPA1L, SLC7A9, GPR26, DHPS,
RGR, CARD9, DQX1, MSC, ZNF431, OR4D10, DPM2, C5AR2, FOXR1, CIMIP7, CYP3A4, TMPRSS11A, DKK1, MGST3, HTR2B, EDNRA, ADAM10, CUEDC2, LAMTOR2, PML, HMG20B, GPR179, HBS1L, DSC1, CACNG3,
ANXA8, GGTA1
